Organism: Mus musculus
Source: Enrichr library RNAseq Automatic GEO Signatures Mouse
Set type: genes differentially expressed between conditions of a GEO RNA-seq study

Up-regulated or higher (250):
2300002M23Rik, 2810047C21Rik1, 9130008F23Rik, Abi1, Ablim1, Abtb2, Acat3, Acsm3, Adgrf4, Afap1l2, Aim2, Aknad1, Aldh1a2, Aldh1a3, Aldh3b2, Alox12, Alox12e, Alox15, Anxa1, Anxa10, Ap1s2, Apobec1, Ar, Arap2, Arhgef37,
Bnc1, Atg4c, Atg9b, B3galt5, B3gnt8, Bcl11b, Blnk, C2, Calml3, Camk1d, Capza1, Casp3, Ccl2, Ccl20, Ccn4, Ccng2, Cd200, Cdkn2a, Cdkn2b, Ceacam19, Cers6, Chac2, Chi3l1, Chit1, Chmp4c,
Clca2, Clca3a2, Cldn34c1, Cldnd1, Clec11a, Cnih4, Coxfa4, Cpne8, Crk, Csnk2a1-ps3, Csta1, Cstb, Ctnnal1, Ctps1, Ctsl, Cwh43, Cxcl5, Cybb, Cyp27a1, Cysrt1, Dennd2c, Dok2, Dsc3, Duox2, Duoxa2,
Dusp22, Eaf1, Eeig2, Enpp3, Eps8l3, Erlin1, Evpl, Fam20c, Fam3b, Fbxo2, Fbxo44, Fcmr, Fer1l4, Fermt1, Flrt2, Fndc4, Foxe1, Gcnt1, Gcnt3, Gm18445, Gm43941, Gm4735, Gm7332, Gm7416, Gm7887,
Gm8494, Golga7, Gpnmb, Gpr87, Grhl3, Grpel2, Gskip, H2az1, Hebp2, Hopx, Hsd17b2, Ifi202b, Ifi209, Ifi211, Il13ra2, Il18, Il18rap, Il1a, Il1rl1, Il1rn, Insl6, Irag2, Itgam, Itgb7, Kctd14,
Rbp2, Kmt5a, Kpna2rt, Krt13, Krt14, Krt4, Krt6a, Krt6b, Krt78, Lipm, Lpar5, Lypd3, Mab21l3, Maf, Mal, Map3k8, Max, Megf10, Megf9, Meltf, Mid2, Mmp3, Muc13, Nccrp1, Nfkbiz,
Ngf, Nos2, Nrbp1, Odaph, Olfm4, Omp, Padi4, Pals2, Pcdh8, Pde9a, Pdpn, Pdzk1ip1, Pdzrn3, Pglyrp3, Pglyrp4, Piga, Pigz, Pik3ap1, Pim1, Pitx1, Pla2g4e, Plac8, Plekhs1, Ppp1r14b, Prdm1,
Prkch, Prss27, Prss32, Psca, Ptprh, Rab37, Rab7b, Ripply3, Rnasel, RP23-317B21.2, S100a3, S100a6, Sack1f, Sbsn, Serpinb2, Serpine2, Spp1, Slc12a2, Gda, Slc31a2, Slc49a4, Slc6a14, Slc9a4, Slfn2, Sp6,
Spink5, Sprr2a1, Sprr2a2, Sprr2a3, Srgn, St3gal4, Stab1, Stk26, Stk39, Stra6, Syt16, Tank, Tbc1d23, Tfap2c, Tgm3, Tgm5, Tmem154, Tmem171, Tmem183a, Tmem45a, Tmprss11b, Tmprss11d, Tmprss11e, Tmprss11g, Tnfaip2,
Tnfrsf11b, Tnfrsf9, Tprg1, Trim29, Tuba8, Uba3, Ube2g2, Ugt1a1, Unc5b, Upp1, Usp53, Ust, Vamp3, Vnn1, Vsnl1, Wfdc18, Zc3h12a, Zc3h12d, Zdhhc13, Zfp185, Zfp933, Zfp984, Zfp991, Zfp992, Znf41-ps

Down-regulated or lower (250):
4930431P19Rik 9930111J21Rik2 Abca3 Abcc10 Abhd14b Acacb Ace Adhfe1 AI464131 AI467606 AK157302 Akap9 Akip1 Amz2 Ano1 Aph1c Aqp2 Arfgef3 Arhgap31 Arhgap33 Arsg Atmin Atp1a1 Atp6v1b1 Atp6v1c2
B4galt4 BC026585 Bicral Bmp5 Bmpr1b Bpifa1 Bpifb1 C77370 Cacnb2 Cadm2 Ccdc92b Cdhr1 Cdk14 Cdr2l Celf2 Chad Chd9 Ckb Clcn6 Cldn10 Clic6 Cln6 Cnbd2 Cnga2 Col4a6
Col8a2 Cplx2 Cux2 Cyfip2 Cyp2s1 Cytip D5Ertd579e Dennd1a Deptor Dhdds Diras2 Dixdc1 Dmbt1 Dnajc16 Dock8 Dock9 Dpep2 Dpp6 Dtna Dtx3 Entpd4b Entrep1 Eps8 Eya4 Fam131a
Fam149a Fam184a Fam222a Fam3c Fbxo10 Fbxo47 Fcgrt Fign Galm Gata6 Gm13394 Gm15812 Gm16867 Gm21769 Gm5815 Gm6728 Gm7694 Gns Golt1a Gpatch1 Gpd1 Gpr157 Gramd1b Grb14 Grk3
Gspt2 Gstk1 H2-Q2 H2-T5 H2-T7 Hfe Hk3 Hnf1b Htatsf1 Ica1 Ikzf4 Ints6l Iqsec2 Irx2 Irx3 Itpkb Itpr1 Kcnab2 Kcnq1 Klhdc7a Lifr Lrrc61 Lrrc8d Ly6k Map3k1
Mapt Me3 Mecom Miga1 Mlxipl Morn4 Msi2 mt-Nd6 Mtus1 Muc5b Mvb12b Myh11 Myo1d Naaa Nat8f4 Ncoa1 Nfatc1 Nfix Ngef Nkx2-1 Nol4l Nr3c2 Nrbp2 Nxpe4 Osmr
P2rx4 Pacsin1 Pam Parva Pcdh9 Pcdhga2 Pcdhga4 Pcsk5 Pde4a Pdxdc1 Pianp Pkia Plcb1 Plin4 Plpp6 Pnck Ppm1h Ptprd Ptpru Rab40b Rec8 Reps2 Rhbdd2 Rnf208 RP24-77E13.10
Rtl6 Rtl8a Rufy2 Sall1 Scarb2 Scgb3a1 Scn3b Sec24d Sema3b Sfxn4 Six1 Six3 Slc16a4 Slc25a23 Slc25a31 Slc2a8 Slc38a1 Slc44a3 Slc7a7 Smim1 Smpd1 Snapc4 Snrpn Sobp Sorbs3
Srcin1 Stx1b Syne1 Synm Synrg Syt11 Syt9 Tacr1 Tafa5 Tbc1d30 Tbkbp1 Tcf7l1 Tctn1 Tdrkh Tgfbr3 Themis3 Tm9sf4 Tmem106c Tmem220 TMEM28 Tmem8b Tmtc1 Tmx4 Lcp1 Trf
Trim30d Trpc1 Ttll13 Ugt1a6b Usp2 Vps8 Wdfy1 Wnt11 Wnt16 Xlr Ybey Zbtb20 Zbtb46 Zc3h6 Zfhx4 Zfp667 Zfp704 Zfp74 Zfp775 Zfp788 Zfp872 Zfp981 Zfp993 Zic5 Zswim5

Set: Tap73 Master Airway Multiciliogenesis GSE75715 1
Study: GSE75715
